Organism: Homo sapiens
Source: Harmonizome dataset LINCS L1000 CMAP Signatures of Differentially Expressed Genes for Small Molecules
Set type: small molecule perturbation
Association: gene-small molecule associations by differential expression of gene following small molecule perturbation
Measurement: gene expression by L1000 assay

Increased expression (152):
1060P11.3 AAMDC ABCG2 ADA2 AGL ALDH5A1 ALOX5 ALOX5AP ANKRD36B AP3S1 APOBEC3G AQP9 ARL4C ATF3 ATP5F1E BGN BSG C5AR1 CA2 CCL4 CCN1 CDKN1A CDKN1C CETN2 CLEC4A
CLEC7A COCH COL18A1 COL3A1 COL6A3 COXFA4L2 CPB1 CPE CRABP2 CTSB CXCL2 CXCL8 CYBA CYBRD1 CYFIP2 DAB2 DCAF10 DDOST DMXL2 DPYSL3 DST ECM1 ENO2 ENSA EPHX1
ESR1 FABP5 FAXDC2 FCER1G FCGR2C FGFR3 FGG FOLR1 FOS G0S2 GABARAPL1 GDE1 GDF15 GFUS GPM6A GPNMB GRB14 GSTP1 GUK1 GUSBP3 H1-2 HBB HLA-DQA1 HLA-G HMGN5
HP IFI30 IFITM1 IGF2BP3 IGFBP2 IGFBP7 ISG15 ISYNA1 ITM2A LGALS1 LGALS3 LGALS3BP LOC100272216 LRBA LTA4H LYN LYPD1 MAN1A1 MAN2B1 MLF2 MME MMP1 MPP1 MSN MXRA7
NELL2 NPC2 NPIPB3 NR2F1 NUCB1 ORAI2 PAK1 PAM PCBP2 PCK1 PHLDA1 PLAGL1 PLBD1 PLTP PRKAR2B PTGS1 PTN PTPRD QPCT RAP2C RGCC RGS10 RIDA RUBCNL S100A11
SEL1L3 SERPINA1 SERPINA5 SERPINF1 SERPING1 SNX10 SPARC STC1 TBC1D9B TGFB1 TGFBI THY1 TMBIM6 TMEM158 TMEM176B TNFRSF21 TPGS2 TPM4 TPP1 TREM1 TTC3 TUSC3 TYROBP UCP2 WFDC2
YTHDF1 ZMAT3

Decreased expression (121):
ABCF3 ADGRG6 ADRB2 AKAP1 ALCAM AMD1 ATP1B1 B3GNT1 BAG3 BAZ1A BTBD3 C1orf116 CANT1 CASP8AP2 CCNA2 CCNB2 CD164 CDC20 CDC25B CDKN2AIP CEBPA CHMP7 CHORDC1 CKS2 CRNKL1
CXCL5 CYP1B1 DAG1 DDIT4 DKK1 DNAJA1 DNAJA3 DNAJB1 DPH2 DUSP5 DUSP7 ERBB2 FASTKD5 FEN1 FOXO3 GCNT1 GEMIN4 H2AX HMGCR HOXC6 HPGD HSPA8 HSPH1 IDI1 IMP3
INHBB ITGA6 KCNN4 KEAP1 KRT7 LIMCH1 LXN MAK16 MAT2A MB MCM10 MED1 MGAT2 MGP MRPS12 MYBPC1 MYC NDC80 NEDD9 NET1 NFIB NGDN NKX3-1 NOL11 NOP16
NOP56 NRN1 NUP62 NUP98 NXT1 PCNA PIGC PIK3R4 PIP PIP4K2B PLAC8 PNN PNP PRP4K PTRH2 RAB14 RNMT RNPS1 S100A7 S100A8 SEH1L SLC20A1 SLC38A1 SLC38A2 SLC39A14
SLC7A1 SOX4 SOX9 SYNCRIP TACC2 TFAM TFB2M TLCD3A TMEM70 TMEM97 TOB1 TOB2 TSC22D1 TXLNA UAP1 UBE2C USP1 VGLL4 XBP1 ZDHHC6 ZHX2

Gene list: BRD-K19220233_JNK-9L_LNCAP_24_h_3.33_um
